Organism: Homo sapiens
Source: Harmonizome dataset LINCS L1000 CMAP Chemical Perturbation Consensus Signatures
Set type: small molecule perturbation
Association: gene-small molecule associations by differential expression of gene following small molecule perturbation
Measurement: gene expression by L1000 assay

Increased expression (242):
PDZRN3, ECH1, RTL8A, SSBP2, UBE2L6, ABCG1, ATP6V0E1, SPG11, WLS, S100A4, ROR1, ENAH, GLI3, GBP2, DGKA, PLAAT1, RAP1A, UFC1, SSR2, VPS39, HSD17B4, LAMB4, MPPED2, LRP4, HSPB3,
SPG21, NAGK, TBCB, IGSF3, SSPN, DLX4, RFPL1S, ETFB, NBR1, SLC35E2B, DDX25, ADCY10, RECK, GABRR1, METTL25B, PSMB8, RAB5B, FOXF2, IGF2R, SEMG1, ZNF532, LRRC31, COMMD3, TMEM134, PLPPR1,
MAP2K7, RUNX1T1, MED12, FBLN1, ARHGAP45, SRP14, IFI16, NUPR1, NMU, COL6A1, CACNA1C, TMPRSS15, LHFPL2, ERBB3, TRAPPC11, FHOD3, ABCA8, GREM2, GRIK2, P2RY10, CRYBA2, HARS2, TCP10L3, RASA1, VPS50,
CBX1, RNF5, RGL2, RGP1, ACADVL, CLN3, PCOLCE, ZNF223, PCYOX1L, MCCC2, CTSA, BTN3A3, IDH1, SMCO4, SCPEP1, TMCO6, ESRRG, ORMDL2, DDX17, TAF7L, KIRREL1, IK, SOX30, KNL1, ITGA5,
POPDC3, ATP10D, ADAM12, MINK1, NAA11, LAPTM4A, TRPS1, TMSB15A, TKTL1, GDF11, HCP5, PAFAH1B3, MEA1, FGF12, TMEM208, SH3BGRL3, TBC1D9, SRPX, CTSF, CTSL, IFT140, CBX5, PORCN, HAX1, NCOR1,
TCIRG1, P3H2, ADAMTS3, CLK2, NRTN, CCDC134, CTDSP2, MRNIP, ZNF112, DENND2B, EFS, PLPP2, WASF2, CDC25B, FLT3LG, EFHD1, MYO9A, MICU1, RSF1, PPIEL, CDKN1C, CHAC1, SH3BGRL, CTDNEP1, EPHB3,
MAP3K6, KLHDC2, MAP3K3, ZNF287, ZNF268, APOBEC3C, LUM, IQSEC2, TMEM109, FBXL7, SNAI2, HMGCL, OVOL2, C1QTNF1, ARNT2, DCTN2, SERPINB6, NIT1, MAGED2, MAGEA11, PTPRF, OS9, TRIM45, VPS52, HLA-DMA,
NID2, TP53AIP1, DOCK10, C22orf46P, MID1IP1, PPIP5K1, OARD1, BORCS6, PRKD1, CLSPN, ADAMTS20, PIAS3, CPT1A, LDB1, FXYD5, DGS2, PKM, MTMR7, SMARCC2, PSMB9, NELFE, TCF12, VPS35L, ACAN, GNG12,
DEPTOR, CCNI, FEZF2, APOD, FN3KRP, SLC2A6, DENND5B, ARAP1, OBSL1, ZNF214, GRK4, PITX2, ERBIN, PSG3, COL6A3, UNC93A, IL13RA2, CXXC4, SLC8A1, ST3GAL1, PXDN, NUMA1, CLTA, PLAAT4, ARHGAP28,
ARFIP1, TMEFF1, YWHAQ, PLXNB2, PSMD5, H2BC5, CYLC2, THBS3, SEMG2, MTREX, AZGP1, HADHB, FBXL5, SAGE1, ZNF671, PTPN13, CABIN1

Decreased expression (225):
RPIA, URB2, OLA1, BTBD1, ATP2B3, KIF5A, AHSP, DDIT3, SLC24A3, SLC27A2, MTPAP, TTC27, TFAM, SLC66A2, GPR50, ACTR5, GEMIN7, RAB35, CD1C, MTF2, SUB1, LZTFL1, UTP20, UBE2N, IL33R,
EPB42, DYNLL1, STRN, DGCR5, KRR1, PRY, IL22, DNAH3, RNF138, SLC2A9, KCNQ3, PLA2G2E, PTRH2, LY86, HDC, SLC25A38, GTPBP4, KIF3A, WDR43, TPSG1, RDH14, CHRNA10, CCNJ, OR7C2, NOP56,
TMEM183A, SLC25A37, ALAS2, METTL2B, SLC4A1, GCFC2, NEUROD6, HHEX, HPD, MX2, ACVR2B, ADCYAP1R1, HAT1, TAL1, DNAAF5, GPR52, PAK3, NOL11, DSCAM, TRHR, RGS6, EIF2S1, AMD1, ARPC5L, MCMBP,
GUCA1B, RAB14, RNF208, XYLB, CCDC59, MT4, CHAT, NOP16, ZNF124, KCNIP2, BORA, RFK, AJAP1, BTN2A3P, CIT, LONRF3, TESC, UTP14A, SFPQ, DMTN, MOAP1, RBBP8, TGFA, CHD7, PNO1,
RAP2A, POP7, TIMM17A, GRIN1, GABRD, ASNSD1, PEAK1, PDSS1, ING3, C3orf52, HSPA14, MTDH, TMF1, BTNL3, EPS15L1, CHD1, CLDN3, ABCE1, XPA, GP5, THUMPD2, TOMM20, FZD4, ANXA3, DCP1A,
CCDC85C, PAXBP1, UTP11, AKIRIN1, SPRING1, TAF5L, ICAM4, TOP1, NDUFAF4, VRK1, SPRY2, PARM1, RPS28, PUS1, TBX19, RSAD2, HMBS, RIGI, ATP6V0A2, S100P, KPNA2, RB1, CC2D2B, MADCAM1, NFAT5,
ZNF12, USPL1, DNAJC6, EPHA4, DDX50, RIPK2, CYP1A1, TFB2M, ESF1, SLC6A14, ADRB3, OSGIN2, CCR8, EMC8, NOC3L, GJD2, FZD8, EDN1, ZNF202, SYT1, MAX, HOXB5, ZFYVE9, TUSC2, MTR,
HS6ST1, KLHL29, PHF20L1, TMCC2, ZNF696, CSTF3, HRH2, ATF7, KLC2, MICAL2, ZBTB43, KIR3DL3, SCNM1, NSMF, GLRX5, EFR3B, IKZF4, RBM38, CDH3, C10orf95, RCN2, WDR3, TRAF6, TGIF2, CHMP1B,
FLT4, DFFB, DNAJC7, RNASEH2B, AGO2, EPB41, UCHL5, DLST, PUM3, TEX10, SETD3, GNA15, KRT9, SLC6A2, RPL36, TBC1D8B, SMURF2, SATB2, ZNF430, SPP1, OAS1, GNL3, SNRPD1, TUBA8, SNCA

Set: BRD-A61522392
